Gene set: Gemfibrozil_A-172
Species: Homo sapiens
Database: Harmonizome dataset Tahoe Therapeutics Tahoe 100M Perturbation Atlas
Description: Gemfibrozil perturbation in A-172 cell line (Tahoe Therapeutics)
Set type: drug perturbation
Association: gene-drug perturbation associations by differential expression of gene following drug perturbation
Measurement: gene expression by RNA-seq

Increased expression (100):
CDH13, HSPA5, POTEF, TRIO, KCNMA1, HNRNPA2B1, HDAC9, PRELID2, FNDC3B, INTS6, CD44, NAV1, DST, ABL2, MYOF, VCL, MAP4K4, MAP1B, HSP90AA1, ASPH, SLC39A11, EGFR, GBE1, MACF1, PBX3,
SP100, ANKRD11, ZSWIM6, LHFPL2, SQSTM1, PTPN14, SLC38A2, MBNL1, TEAD1, FLNA, EFNA5, SPTBN1, TIMP2, ARHGEF10, NAV2, LDHA, PDLIM5, RIGI, ERBIN, ITGA2, GOLGB1, DOCK5, AHNAK, ACTG1, HIVEP2,
MPRIP, WWTR1, HERC4, ADD1, HS3ST3A1, CDK6, LRRFIP1, NEK7, HSP90AB1, SLC4A7, RASAL2, HNRNPU, NIBAN1, PKM, SMYD3, CTNNA1, RHOBTB3, PDE4D, VEGFA, COPA, CRIM1, CENPF, ASCC3, DIAPH3, NSD2,
SMAD3, NAP1L1, MYH9, TRIP12, ATXN1, LPP, ZNF638, TENM3, IPO9, DSPP, ANKRD36, TRA2A, PLOD2, ALCAM, MSN, FBXL7, XKR6, IMMP2L, BPTF, PICALM, MED13, VOPP1, NUCKS1, RRM2, GLIS3

Decreased expression (100):
IGFBP3, VIM, TMSB10, LOXL2, GAPDH, SERPINE1, THBS2, MT2A, FBN1, DLG1, S100A6, COL3A1, ABI3BP, COL1A2, HLA-B, NDRG1, LOX, PLAT, ELL2, P4HA1, SERPINE2, KLF7, CD99, MT1X, AKAP12,
SLC38A1, SOD2, P4HA2, FLNB, BHLHE40, CSTB, FN1, FTH1, RAI1, PDIA3, MEIS2, LOC112694756, KDM3A, GARS1, RNF24, RNF168, ANXA2, ERO1A, ADAMTS6, SUCNR1, EIF1, TANC2, HLA-E, TNFRSF10B, ITGA5,
DDIT4, SBF2, LGALS1, MXI1, ID1, TM4SF1, UGCG, B2M, NFKBIZ, RIPK1, MYADM, IFITM3, EPAS1, RLF, CTSB, PLAUR, ARL6IP1, NAMPT, AKT3, IKBIP, S100A4, TMOD1, BSG, S100A11, MAP3K2,
POLR2A, FTL, INSIG1, TMSB4X, GNB4, HSP90B1, USP3, SPARC, CLU, S100A10, TUBB6, NPEPPS, NGLY1, ADM, COL8A1, SCD, COL5A2, FAM162A, SERPINB1, NT5E, CALM2, FNBP4, COQ10B, IFITM1, RPS27
